Gene list: CPC020 PC3 24H-tizanidine hcl-10.0
Species: Homo sapiens
Database: Enrichr library LINCS L1000 Chem Pert
Set type: genes differentially expressed after treatment with a drug or compound
Resource: https://clue.io/

Up-regulated or higher (9):
- ASGR2 (asialoglycoprotein receptor 2)
- FLOT1 (flotillin 1)
- GM2A (ganglioside GM2 activator)
- GPR65 (G protein-coupled receptor 65)
- HBB (hemoglobin subunit beta)
- HERC6 (HECT and RLD domain containing E3 ubiquitin protein ligase family member 6)
- KIF17 (kinesin family member 17)
- PDE4DIP (phosphodiesterase 4D interacting protein)
- TGFB1 (transforming growth factor beta 1)

Down-regulated or lower (28):
- AKAP13 (A-kinase anchoring protein 13)
- ANXA2P2 (annexin A2 pseudogene 2)
- ATP2A3 (ATPase sarcoplasmic/endoplasmic reticulum Ca2+ transporting 3)
- C6orf62 (chromosome 6 open reading frame 62)
- CD300A (CD300a molecule)
- CD7 (CD7 molecule)
- CDT1 (chromatin licensing and DNA replication factor 1)
- CFLAR (CASP8 and FADD like apoptosis regulator)
- CLEC16A (C-type lectin domain containing 16A)
- COPZ1 (coat protein complex I subunit zeta 1)
- CTSS (cathepsin S)
- DDX31 (DEAD-box helicase 31)
- DLEC1 (DLEC1 cilia and flagella associated protein)
- DUSP4 (dual specificity phosphatase 4)
- GTF2H2B (general transcription factor IIH subunit 2B (pseudogene))
- IGHM (immunoglobulin heavy constant mu)
- ITGA2B (integrin subunit alpha 2b)
- LSR (lipolysis stimulated lipoprotein receptor)
- MACO1 (macoilin 1)
- MATCAP2 (microtubule associated tyrosine carboxypeptidase 2)
- PTMA (prothymosin alpha)
- RAI14 (retinoic acid induced 14)
- TAX1BP1 (Tax1 binding protein 1)
- TBC1D13 (TBC1 domain family member 13)
- TICAM1 (TIR domain containing adaptor molecule 1)
- TMCO1 (transmembrane and coiled-coil domains 1)
- TSPAN6 (tetraspanin 6)
- ZNF79 (zinc finger protein 79)
